CA-06-FY97_0.01uM
Homo sapiens, Harmonizome dataset NIBR DRUG-seq U2OS MoA Box Gene Expression Profiles

Dose=0.01uM, 1-Methylcyclopropyl 4-(((5-(4-((3-(azetidin-1-yl)propyl)sulfonyl)-2-oxopiperazin-1-yl)pyrazin-2-yl)oxy)methyl)piperidine-1-carboxylate, Glucose-Dependent Insulinotropic Receptor (GDIR, GPR119) Ligands targeting GPR119 (Novartis, 57930109)

Link: https://pubchem.ncbi.nlm.nih.gov/compound/57930109
Set type: drug perturbation
Association: gene-drug perturbation associations by differential expression of gene following drug perturbation
Measurement: gene expression by RNA-seq

Increased expression (4):
CCL20, RPL37A, SRMS, FAU
